Gene set: LJP005 HS578T 24H-NVP-AUY922-1.11
Species: Homo sapiens
Database: Enrichr library LINCS L1000 Chem Pert
Set type: genes differentially expressed after treatment with a drug or compound
Resource: https://clue.io/

Up-regulated or higher (97):
NDRG1, RGS2, CDK19, CITED2, RPS5, LDHB, MAOA, ADAM10, CCNB2, YPEL5, EIF4G1, RETREG1, STOM, FXR1, HSPE1, APOD, NUSAP1, GNAL, DNAJA1, PLA2G2A, DEFA4, TSPAN13, TOP2A, IGFBP5, HSPA1A,
SELENBP1, HECA, CCNG1, HSP90B1, MYO5C, UBE2C, C1orf115, SCUBE2, TRPS1, GOLM1, MT1F, PIK3R3, HSPA8, RPL31, STK26, MAOB, IGKC, PBK, ELANE, PCBD1, SCD, CKS2, CA12, RPL22, CXCL13,
YKT6, GSN, AURKA, PTGS2, SELENOP, DLGAP5, PPBP, TFPI, WFS1, CCNG2, P4HA2, PRAME, AQP1, NR4A2, SPR, FOXO4, ABCC4, IKBKB, COBLL1, CXCL5, BTG2, BAG3, IGL, DNAJB1, RPL28,
MYO6, HACD3, HBB, TMSB15A, EGFL6, HSPD1, CXCR4, XIST, SPARCL1, SYT1, SOD2, HSPH1, MAGED2, USP7, TNNT1, EMP2, STC1, UCP2, QPRT, BCAM, CRYZ, SULT1A1

Down-regulated or lower (96):
- LMNA (lamin A/C)
- CCN1 (cellular communication network factor 1)
- PRSS2 (serine protease 2)
- SPRY2 (sprouty RTK signaling antagonist 2)
- SERPINE1 (serpin family E member 1)
- JAG1 (jagged canonical Notch ligand 1)
- EPHA2 (EPH receptor A2)
- EMP1 (epithelial membrane protein 1)
- LMCD1 (LIM and cysteine rich domains 1)
- TLR4 (toll like receptor 4)
- CALML5 (calmodulin like 5)
- MAFF (MAF bZIP transcription factor F)
- PNP (purine nucleoside phosphorylase)
- UPP1 (uridine phosphorylase 1)
- SLC20A1 (solute carrier family 20 member 1)
- E2F2 (E2F transcription factor 2)
- S100A2 (S100 calcium binding protein A2)
- MYO10 (myosin X)
- SOX9 (SRY-box transcription factor 9)
- DUSP6 (dual specificity phosphatase 6)
- GEM (GTP binding protein overexpressed in skeletal muscle)
- CHAC1 (ChaC glutathione specific gamma-glutamylcyclotransferase 1)
- LMO4 (LIM domain only 4)
- MET (MET proto-oncogene, receptor tyrosine kinase)
- FHL2 (four and a half LIM domains 2)
- REG1A (regenerating family member 1 alpha)
- ASNS (asparagine synthetase (glutamine-hydrolyzing))
- PTN (pleiotrophin)
- CCDC85B (coiled-coil domain containing 85B)
- ITGBL1 (integrin subunit beta like 1)
- KRT7 (keratin 7)
- CYP1B1 (cytochrome P450 family 1 subfamily B member 1)
- RFC2 (replication factor C subunit 2)
- KRT17 (keratin 17)
- ALDH1A3 (aldehyde dehydrogenase 1 family member A3)
- SNAI2 (snail family transcriptional repressor 2)
- SERPINE2 (serpin family E member 2)
- FLG (filaggrin)
- PHLDA1 (pleckstrin homology like domain family A member 1)
- STUB1 (STIP1 homology and U-box containing protein 1)
- KLF4 (KLF transcription factor 4)
- KRT5 (keratin 5)
- STX1A (syntaxin 1A)
- ATF3 (activating transcription factor 3)
- PRSS3 (serine protease 3)
- PSMG1 (proteasome assembly chaperone 1)
- THBS1 (thrombospondin 1)
- HES1 (hes family bHLH transcription factor 1)
- COL1A1 (collagen type I alpha 1 chain)
- ARL4C (ARF like GTPase 4C)
- DKK1 (dickkopf Wnt signaling pathway inhibitor 1)
- PLAUR (plasminogen activator, urokinase receptor)
- PLAU (plasminogen activator, urokinase)
- AXL (AXL receptor tyrosine kinase)
- POLR1G (RNA polymerase I subunit G)
- ID1 (inhibitor of DNA binding 1)
- IER3 (immediate early response 3)
- PDGFRA (platelet derived growth factor receptor alpha)
- SHMT2 (serine hydroxymethyltransferase 2)
- POLD4 (DNA polymerase delta 4, accessory subunit)
- SDC4 (syndecan 4)
- ALDH1A1 (aldehyde dehydrogenase 1 family member A1)
- KRT15 (keratin 15)
- MYC (MYC proto-oncogene, bHLH transcription factor)
- KRT6B (keratin 6B)
- DACT1 (dishevelled binding antagonist of beta catenin 1)
- DSP (desmoplakin)
- MMP19 (matrix metallopeptidase 19)
- FOSL1 (FOS like 1, AP-1 transcription factor subunit)
- RGS4 (regulator of G protein signaling 4)
- MMP7 (matrix metallopeptidase 7)
- INHBA (inhibin subunit beta A)
- TSPAN8 (tetraspanin 8)
- TIPARP (TCDD inducible poly(ADP-ribose) polymerase)
- RFTN1 (raftlin, lipid raft linker 1)
- ETV1 (ETS variant transcription factor 1)
- F3 (coagulation factor III, tissue factor)
- ID4 (inhibitor of DNA binding 4)
- CCND1 (cyclin D1)
- DLX2 (distal-less homeobox 2)
- LAMA3 (laminin subunit alpha 3)
- LIF (LIF interleukin 6 family cytokine)
- KMO (kynurenine 3-monooxygenase)
- RRS1 (regulator of ribosome synthesis 1)
- ACLY (ATP citrate lyase)
- GREM1 (gremlin 1, DAN family BMP antagonist)
- CD24 (CD24 molecule)
- DLC1 (DLC1 Rho GTPase activating protein)
- TNFRSF12A (TNF receptor superfamily member 12A)
- GABRP (gamma-aminobutyric acid type A receptor subunit pi)
- CYTH1 (cytohesin 1)
- AREG (amphiregulin)
- AMIGO2 (adhesion molecule with Ig like domain 2)
- GALE (UDP-galactose-4-epimerase)
- SERPINB5 (serpin family B member 5)
- PHLDA2 (pleckstrin homology like domain family A member 2)
